Organism: Homo sapiens
Source: Enrichr library RNAseq Automatic GEO Signatures Human
Set type: genes differentially expressed between conditions of a GEO RNA-seq study

Up-regulated or higher (250):
AC007192.4, ACO2, AFF4, AKAP13, AKAP6, AL031664.1, ANGPT1, ANKRD11, ANKRD52, ANKS1B, AP000304.12, AP2B1, ARHGAP21, ATF3, BAZ1A, BAZ2B, BBS10, BICD2, BLOC1S6, BTC, C19orf12, CASP7, CAV1, CAV2, CAVIN1,
CBX6, CCNJL, CD164, CDC42BPA, CDK14, CDK6, CDKN2B, CENPBD1P, CENPBD2P, CEP170, CEP170B, CH17-431G21.1, CHD3, CHST14, CLIP1, CTD-2331H12.8, CTTN, CUL4B, CYCS, DCP2, DENND5A, DSG2, DST, DTNA, DUSP5,
EDN1, EHBP1, EIF3F, ELOVL7, EMC6, EMP3, EREG, ESYT1, FAM3C, FOS, FOSL1, FOSL2, FSIP2, G3BP2, GABRP, GALNT10, GCC2, GFPT1, GK5, GLIPR1, GNA11, GOLGA2, GOLGA4, GPR158, GXYLT1,
H2AC6, H2BC21, H2BC4, H2BC5, HABP4, HIVEP2, HSDL2, IER3, IGF2R, IL18, INPP1, JUN, KARS1, KCNH7, KIAA1328, KIF13A, KIF3C, KIF9, KLF2, KLF6, KLRC2, KMT2C, LAMB4, LCOR, LGALSL,
LPCAT1, LPP, MAB21L3, MAGI3, MAP1LC3B, MAP3K9, MAPK6, MAPRE1, MED11, MESD, MEX3A, MEX3D, MICAL1, MINK1, MKNK2, MLLT11, MMP24, MRFAP1L1, MSRB3, MYOF, NAPEPLD, NEDD4, NOSTRIN, NR4A1, NT5DC3,
NTN4, OGFR, ONECUT2, OSBPL2, PCDHGA6, PCNX3, PDE8A, PDZD2, PERP, PGM2L1, PHLDA1, PITPNM2, PLEC, PLEKHB2, PLK2, POLR2D, POMGNT1, PPARG, PPL, PPP1R14B, PPP1R18, PPT1, PRKAA2, PRSS23, PTPN11,
RAPGEF1, RASD1, RASL12, RELN, RGS20, RHOBTB1, RHOC, ROBO2, ROCK2, RP11-313J2.1, RP11-507K12.1, RP2, RP5-1022E24.6, RPL26L1, RPL32P3, RRAGC, SAT1, SETD7, SFR1, SGPP2, SNX19, SNX8, SOX4, SPTSSB, SPTY2D1,
SSH2, STX2, STX3, SYNJ2BP, TBC1D10B, TBC1D4, TBC1D9, TCAF1, TCAF1P1, TEAD2, TEP1, TFE3, TLE5, TM4SF1, TMED8, TMEM156, TMEM167A, TMSB10, TOMM22, TOX3, TRIB3, TSC22D1, TSC22D4, TSPAN17, TUFT1,
UBE3A, UGT2B15, USP54, VASP, VAT1, VPS26C, ZBTB4, ZBTB40, ZFYVE26, ZKSCAN5, ZNF100, ZNF107, ZNF138, ZNF17, ZNF180, ZNF184, ZNF257, ZNF26, ZNF260, ZNF267, ZNF268, ZNF274, ZNF28, ZNF316, ZNF317,
ZNF354A, ZNF367, ZNF41, ZNF462, ZNF468, ZNF480, ZNF486, ZNF512, ZNF542P, ZNF548, ZNF558, ZNF616, ZNF675, ZNF678, ZNF680, ZNF681, ZNF761, ZNF765, ZNF805, ZNF814, ZNF84, ZNF845, ZNF91, ZSCAN29, ZSWIM6

Down-regulated or lower (250):
AAR2, AASDHPPT, ABCC6, ABCC6P1, AC010970.2, ACBD5, ACVR1B, ADA, ADAMTS15, ADH5, AFMID, AKT2, ALDH8A1, ALDOA, AP003419.11, APPL1, ARHGAP29, ARHGEF39, ATP2A2, ATP2B2, ATP5F1A, ATP5F1C, ATP7B, AURKB, BLOC1S5-TXNDC5,
BUB3, BZW1, C21orf91, C3, CALM2, CBX3, CCDC163, CCDC69, CCNC, CCNK, CD46, CD55, CDC25A, CDC37L1, CDCA8, CDK1, CDKN3, CEBPA, CEBPG, CENPP, CEP55, CHAC1, CHAMP1, CHST13, CKAP4,
CKS1B, CLINT1, CLSPN, CPNE3, CTDSP2, CXXC5, DBF4, DCP1A, DCXR, DEK, DHODH, DIMT1, DLAT, DPF2, DTL, DYNLL2, E2F8, EDC4, EFNA1, EHD4, ENOPH1, ERI1, ESPN, FAM107B, FBXO5,
FGA, FGB, FGG, FHIP2A, FKBP1A, FKBP4, FRS2, GALE, GATA4, GLMP, GLUD1, GNB5, GOLGA7, GOLPH3, GPHRB, GSS, H2AX, H6PD, HDAC3, HECTD2, HMGB1P5, HMGN2, HSPA4L, HSPA5, IKZF5,
INCENP, INTS8, ITGAL, KCTD20, KCTD6, KIF3B, KMT5A, KNG1, LARP4, LDLRAP1, LMNB1, MAD2L1BP, MAN2A1, MBNL3, MBOAT1, MCM10, MEA1, METRNL, METTL1, MICB, MICOS10-NBL1, MKNK1, MMS19, MORF4L2, MRPL16,
MRPL20, MTARC1, MTHFS, MTMR4, MYCBP, MYNN, NADK2, NCEH1, NCOA7, NEK4, NEK6, NFIL3, NUDT2, NUP54, NUSAP1, ORM1, ORM2, PACSIN2, PCBP1, PCNA, PCNP, PEX19, PGK1, PHF2, PIGH,
PIK3C2A, PJA2, PLA2G12B, PNPLA8, POC5, POLA2, POLR3B, PPAT, PPIL1, PREB, PRELID2, PREPL, PSMA1, PSMG1, PTER, PTGFRN, PTPN9, QSER1, RAB2B, RAD51AP1, RAP1B, RHBDD1, RMND5A, RP11-949J7.8, RPN2,
RRM2, SACM1L, SAT2, SCARB1, SEC61A1, SEH1L, SELENOF, SERBP1, SERINC3, SERP1, SERPINF2, SGPP1, SIKE1, SIRPA, SLBP, SLC25A11, SLC25A15, SLC2A3P1, SLC30A10, SLC37A4, SLC43A1, SLC45A3, SLC46A1, SLC5A3, SMIM11B,
SMOC1, SNAP23, SNRPD1, SNU13, SNX15, SNX27, SNX30, SRPK2, STAU1, STEEP1, STIL, SUPT6H, SYF2, TAB3, TAF9B, TBCA, TERF2, TF, TGFBR1, TIMM23, TIMM44, TIPE3, TMEM144, TMEM150A, TMEM176A,
TMEM176B, TMEM18, TMEM183A, TMPO, TOLLIP, TRAPPC4, TRIM14, TSLIG3B, TWF1, TYMS, UBA2, UBA5, UHRF1, USF3, USP13, VAPA, VMA22, VTA1, VWCE, WARS2, WDR83OS, YIPF1, ZFAND1, ZFP36L2, ZMIZ1

Gene list: Hcc Transfected Ncsirna Cdca8Sirna GSE77992 1
Study: GSE77992
